Auranofin_COLO 205
Homo sapiens, Harmonizome dataset Tahoe Therapeutics Tahoe 100M Perturbation Atlas

Auranofin perturbation in COLO 205 cell line (Tahoe Therapeutics)

Set type: drug perturbation
Association: gene-drug perturbation associations by differential expression of gene following drug perturbation
Measurement: gene expression by RNA-seq

Increased expression (100):
SMAD3, EGLN3, LIMA1, CYP3A5, PHF3, EIF1, MGAT5, SPTBN1, B4GALT5, MYO1E, TMC5, ELF3, MACC1, DSCAM, LRCH1, DNAJC15, SAMD4A, SIPA1L2, ATP1B1, IFNGR1, VMP1, ELOF1, ERBIN, PADI1, ZC3H13,
PDZD8, STK24, ADIPOR2, CSTB, KIF16B, AREG, SLK, SCD, ARIH1, COPA, JAK1, PLAUR, ASH1L, EXT1, PATJ, RALGAPA2, SFTPA2, VEGFA, EPCAM, HNRNPU, AKAP13, MUC20, PCED1B, ARHGAP5, FZR1,
MINDY2, SMURF1, GCC2, UBXN4, MARCHF6, NFAT5, RAB6A, PMM2, LMO7, MORF4L1, EHBP1, APLP2, DIAPH1, C6orf62, TSPAN3, BAZ1A, UBR5, DHRS3, SHB, TOP1, GOLGB1, KAZN, CEP350, USP9X, ARFGAP3,
TNRC6B, SPOP, RPS6, STAT3, DUSP10, RPS12, PRRC2C, FDPS, UMAD1, TACSTD2, ITGA3, CIRSR, KLF6, DDIT4, BHLHE40, RPS6KA3, DIS3, B2M, HOOK3, EREG, OSBPL2, NEK7, GCNT3, UGCG, CLOCK

Decreased expression (100):
HSP90B1 GAPDH HSP90AA1 RUNX1 HSPA5 EPSTI1 PDIA3 ARHGAP26 LCN2 GMDS PERP SNTB1 P4HB IRF1 DNAJC3 SLC12A2 PTMA C6orf132 CHST11 MSI2 HLA-B STAT1 EGR1 EFNB2 GCLC
EPHB2 PRKCA TRERF1 LOC102724023 CCNL1 PKM NAALADL2 MX2 UFM1 AGR2 IFI6 ITGA6 H1-0 FOS VDAC1 HSPH1 S100A10 HSPA9 TRIO PCCA GPRC5A ERRFI1 GFPT1 ABLIM1 EHF
PARP14 ABHD2 PABPC1 ARHGAP32 MBNL2 ZNRF3 PDE4D MT2A RHOBTB3 N4BP2L2 FNDC3B EZR PARP4 FTH1 PGK1 ATP11A LYZ UBC FTL TFG XAF1 CANX TNFRSF10B TPM4 FRYL
TSHZ2 P4HA1 SEL1L PLCB1 AP3B1 NEBL FUT8 XPO1 CD46 ANXA2 ATXN1 KRT19 BTBD9 FMN1 HM13 RABGAP1L EPS8 ERO1A TXNRD1 ANKRD10 TMSB10 COPB2 DLG1 TNFSF10 POTEF
